Tnap Periodontal Ligament Hypophosphatasia GSE131338 1
Homo sapiens, Enrichr library RNAseq Automatic GEO Signatures Human

Study: GSE131338
Set type: genes differentially expressed between conditions of a GEO RNA-seq study

Up-regulated or higher (250):
ABCA1, AC018738.2, AC107983.4, ACACA, ACSF2, ADAM11, ADAM21, ADAMTS13, ADCY1, ADCY5, ALDH5A1, AMY2B, AP3M2, APOC1, APOE, AQP11, ARB2A, ARMH4, ARSA, ASAH1, ATP6V0A1, B4GALT6, BABAM2, BRI3BP, C4orf33,
CCDC162P, CCL28, CD36, CERS1, CERT1, CHI3L2, CIMAP3, CLCN5, CNTNAP1, CPEB1, CREG1, CTD-2554C21.2, CTSA, CTSD, CTSS, CYLD, DGLUCY, DISP1, DMKN, DNAI3, DRC9, DYNLL2, EBF1, ELOVL6, ENTPD3,
EPB41, EPHB1, EPHX2, EPM2AIP1, EXOC6B, FAM13B, FAM149A, FAM169A, FAR2P2, FASN, FAT2, FAXC, FBXL5, FBXO16, FERMT1, FLRT3, FNDC10, FNIP2, FOXRED2, FRMD5, FTL, FUCA1, GAA, GADD45A, GASK1B,
GDAP1, GLRB, GM2A, GNPDA1, GNS, GOLM1, GPNMB, GRAMD4, GRN, H4C15, HMGN5, HOATZ, HSD11B1, HSD17B14, ICA1L, IDH1, INSIG1, INSYN1, IPPK, JAKMIP3, KALRN, KATNAL2, KBTBD7, KCNC4, KDM4C,
KIAA1671, KIF16B, KLHL10, KLHL3, LACTB, LARGE1, LDLR, LIPA, LPCAT3, LPIN1, LRP3, LYNX1, M6PR, MADCAM1, MAGEE1, MANBA, MANEA, MANEAL, MAP6, MAPRE2, MCOLN3, MLEC, MMP15, MMP24, MPC2,
MRAS, MROH1, MT-ATP8, MT-ND1, MT-ND4, MT-ND4L, MTATP6P1, MTCO1P12, MUC20, MYH15, MYLIP, NAGLU, NAP1L3, NDN, NEIL1, NEU1, NHLRC3, NKIRAS1, NME5, NPC2, NPTXR, NR3C2, NT5C2, OAF, OMG,
OR7E102P, OSBPL3, P2RX7, PATL2, PCDHA10, PCDHB2, PCDHB5, PCDHB6, PCDHGA2, PCDHGA4, PCDHGA7, PCYOX1, PCYT1B, PFKFB2, PHEX, PKIA, PKIB, PKP4, PLBD1, PLBD2, PLEKHM1, PLP1, POLN, PPARGC1B, PPM1AP1,
PPM1K, PPT1, PRCP, PREPL, PRKG2, PROS1, PTGDS, PTPRN2, QPRT, RAB6B, RABEP1, RAP2A, RCBTB1, RCN2, RENBP, RIMS4, RP11-815J4.6, RPSAP70, RRAGD, RTEL1-TNFRSF6B, RTN1, SBSN, SC5D, SCD, SCN2B,
SCPEP1, SELENOP, SEPTIN3, SETMAR, SLC11A2, SLC16A9, SLC18B1, SLC25A23, SLC25A30, SLC28A3, SLC35F5, SLC46A1, SLC4A3, SLC67A1-AS, SMCO3, SMO, SPTBN4, SREBF1, STX3, SUMF1, SUSD5, SYPL2, TARBP1, TBC1D30, TCN2,
TDO2, THRA, TLL2, TLR3, TMEM135, TMEM144, TMEM151A, TMEM253, TNFSF13B, TPP1, TRIM63, TRIM67, TUB, TXK, UAP1L1, USP51, VPS41, VPS53, VSIG10L, VWCE, YAP1P1, ZNF106, ZNF736, ZNF793, ZRANB3

Down-regulated or lower (250):
ABCA6, ABHD8, ACBD4, ADSS2, AIP, AKIRIN2, AKR1C1, ALKBH2, AMPD3, ANGPTL4, ANKH, ANKRA2, ANKRD37, AREG, ARRB2, ARRDC1, ARRDC2, ASMTL, ASPM, ATG101, B3GNT5, BBS12, BMS1P7, BNIP3, BTN2A1,
C2orf68, CACNB3, CARHSP1, CARINH, CARS1, CCNA2, CDC25C, CDK2, CENPA, CERK, CERS5, CFAP58, CHIC2, CHRNA9, CHST2, CHST7, CIMAP1B, CITED4, CLCF1, CMTM8, COL18A1, CPNE2, CPT1C, CSRNP1, CTC-435M10.3,
CTXN1, DBNDD2, DEDD, DENND2A, DERA, DHPS, DHRS13, DHRSX, DLST, ECI1, EIF2B2, EIF4EBP1, ELK3, ENKD1, ENOX1, ENPP1, EREG, ERRFI1, ETV4, EVA1C, F2RL1, FAM167A, FAM20C, FANCE, FBXO43,
FBXO5, FLOT2, GALK1, GMFG, GNG11, GRK6, H2AZ1, HACL1, HECA, HIC1, HMGB2, HMMR, HRH1, HSPE1-MOB4, ID1, IER3, IMPA2, IRF1, IRF2BPL, ISG20, ITPRIP, IVNS1ABP, JAGN1, JUNB, KBTBD11,
KIF14, KIF2C, KLHDC2, KLHDC3, KYNU, LAPTM5, LARP6, LAT2, LDHA, LRIG1, LURAP1L, MAD2L2, MARS1, MASTL, MBD2, MCL1, MCM7, MDFI, MEGF10, MPG, MPLKIP, MPST, MRPS18B, MT1E, MT1JP,
MT1L, MT2A, MTHFD1L, MUS81, NASP, NAT14, NBL1, NCOA3, NDE1, NDRG1, NDUFC2-KCTD14, NDUFV2, NEK2, NETO1, NKD2, NNMT, NOB1, NOX4, NR2F1, NTMT1, NUS1P1, NUSAP1, ORC1, PDLIM3, PECAM1,
PHC2, PHF19, PHYKPL, PIH1D1, PLAT, PLAUR, PMAIP1, PPP1R35, PRC1, PRKAG2, PRR5L, PRRX2, PTGS1, PTMA, PTMAP5, RAD21, RADIL, RASA3, RELB, RERG, RFLNB, RGS2, RHOB, RIN2, RNF113A,
RNF152, ROBO3, RP11-146B14.1, RP11-216L13.17, RP11-293I14.2, RP5-1021I20.4, RPF1, RPGR, RUSF1, RWDD2A, S1PR3, SDHA, SERPINE2, SGIP1, SH2B3, SH3KBP1, SHMT2, SIGIRR, SIPA1, SIX4, SLC16A6, SLC1A4, SLC35D2, SLC35G2, SLCO4A1,
SNAPC2, SNTB1, SNW1, SPATA2L, SPHK1, SPRED2, SPRY2, SPRY4, SRPX2, SSX2IP, STARD13, STK17A, STK24, STT3A, STX1A, SYNJ2, SYTL4, TAGLN2, TARS1, TBX2, TFAP2C, TFB1M, THBD, THSD7A, TIPE1,
TMEM200B, TMEM204, TMEM240, TNFRSF21, TOP2A, TOX2, TRIB1, TRIM13, TRPA1, TSG101, TTC7A, TUT7, TYMP, UBALD2, UBAP1, UHRF2, UIMC1, UQCRC1, VEGFA, WDR54, WIPF1, XBP1, YPEL3, ZNF143, ZNF48
